BRD-K44276885_-666_PC3_24.0_h_10.0_um
Homo sapiens, Harmonizome dataset LINCS L1000 CMAP Signatures of Differentially Expressed Genes for Small Molecules

Set type: small molecule perturbation
Association: gene-small molecule associations by differential expression of gene following small molecule perturbation
Measurement: gene expression by L1000 assay

Increased expression (23):
- AKR1B10 (aldo-keto reductase family 1 member B10)
- CDCA4 (cell division cycle associated 4)
- COL6A2 (collagen type VI alpha 2 chain)
- ESR1 (estrogen receptor 1)
- GRIA2 (glutamate ionotropic receptor AMPA type subunit 2)
- H2BC8 (H2B clustered histone 8)
- HAL (histidine ammonia-lyase)
- HBE1 (hemoglobin subunit epsilon 1)
- IGHM (immunoglobulin heavy constant mu)
- IGL (immunoglobulin lambda locus)
- IGLJ3 (immunoglobulin lambda joining 3)
- LAMP1 (lysosome associated membrane protein 1)
- MYB (MYB proto-oncogene, transcription factor)
- NFE2 (nuclear factor, erythroid 2)
- SERPINA1 (serpin family A member 1)
- SERPINB2 (serpin family B member 2)
- SERPINB3 (serpin family B member 3)
- SPRR3 (small proline rich protein 3)
- STC1 (stanniocalcin 1)
- TCF4 (transcription factor 4)
- TF (transferrin)
- TFPI (tissue factor pathway inhibitor)
- TXNIP (thioredoxin interacting protein)

Decreased expression (37):
ANOS1, ARHGAP29, BIRC5, CAV1, CAV2, CCN2, CXCL13, EPYC, FHL1, G0S2, GLS, HLA-DQA1, HOXD1, HPRT1, IFI44, IRS1, IVNS1ABP, KRT17, LAMP3, MARCKS, NEDD9, NEFH, OSBPL10, PAICS, PTGER4,
RABGGTB, REEP5, RGCC, SAMD4A, SEMA3C, SIX1, SLC25A4, TNS1, TOP2A, TOX3, TSPAN13, TUBB2B
